Set: AA-98-HX85_1uM
Species: Homo sapiens
Database: Harmonizome dataset NIBR DRUG-seq U2OS MoA Box Gene Expression Profiles
Description: Dose=1uM, N-(4-(pyrrolidine-1-sulfonyl)phenyl)prop-2-enamide (Novartis, 43405474)
Link: https://pubchem.ncbi.nlm.nih.gov/compound/43405474
Set type: drug perturbation
Association: gene-drug perturbation associations by differential expression of gene following drug perturbation
Measurement: gene expression by RNA-seq

Increased expression (5):
UBC CSNK2B ELOB APEH GADD45GIP1

Decreased expression (17):
GLI2, DHRS2, MRPS6, SURF4, NECTIN4, ZMYM3, SELENOS, TRIO, TSPAN3, C12orf75, CBX3, ING3, PGM3, PMAIP1, ZPR1, HECTD3, PIGH
